Gene set: AZD-7648_NCI-H661
Species: Homo sapiens
Database: Harmonizome dataset Tahoe Therapeutics Tahoe 100M Perturbation Atlas
Description: AZD-7648 perturbation in NCI-H661 cell line (Tahoe Therapeutics)
Set type: drug perturbation
Association: gene-drug perturbation associations by differential expression of gene following drug perturbation
Measurement: gene expression by RNA-seq

Increased expression (100):
- COL11A1 (collagen type XI alpha 1 chain)
- UACA (uveal autoantigen with coiled-coil domains and ankyrin repeats)
- CDH6 (cadherin 6)
- PCDH7 (protocadherin 7)
- RPS6 (ribosomal protein S6)
- LDHA (lactate dehydrogenase A)
- AKAP12 (A-kinase anchoring protein 12)
- ERBB4 (erb-b2 receptor tyrosine kinase 4)
- PTMA (prothymosin alpha)
- B2M (beta-2-microglobulin)
- CADM2 (cell adhesion molecule 2)
- HMGA2 (high mobility group AT-hook 2)
- RPS3 (ribosomal protein S3)
- MYH9 (myosin heavy chain 9)
- RPS12 (ribosomal protein S12)
- APLP2 (amyloid beta precursor like protein 2)
- GREB1L (GREB1 like retinoic acid receptor coactivator)
- CD44 (CD44 molecule (IN blood group))
- ADGRV1 (adhesion G protein-coupled receptor V1)
- SIPA1L1 (signal induced proliferation associated 1 like 1)
- PCLO (piccolo presynaptic cytomatrix protein)
- RPL31 (ribosomal protein L31)
- RPL37A (ribosomal protein L37a)
- FN1 (fibronectin 1)
- SAMD4A (sterile alpha motif domain containing 4A)
- RBMS3 (RNA binding motif single stranded interacting protein 3)
- STAT1 (signal transducer and activator of transcription 1)
- DOCK5 (dedicator of cytokinesis 5)
- DOP1B (DOP1 leucine zipper like protein B)
- STC1 (stanniocalcin 1)
- TAPBP (TAP binding protein)
- PLOD2 (procollagen-lysine,2-oxoglutarate 5-dioxygenase 2)
- GBE1 (1,4-alpha-glucan branching enzyme 1)
- KTN1 (kinectin 1)
- COL6A3 (collagen type VI alpha 3 chain)
- OSBPL10 (oxysterol binding protein like 10)
- ASPH (aspartate beta-hydroxylase)
- GAPDH (glyceraldehyde-3-phosphate dehydrogenase)
- EIF4G3 (eukaryotic translation initiation factor 4 gamma 3)
- NAV2 (neuron navigator 2)
- MBD5 (methyl-CpG binding domain protein 5)
- H1-0 (H1.0 linker histone)
- IGFBP3 (insulin like growth factor binding protein 3)
- ITGA2 (integrin subunit alpha 2)
- SKIL (SKI like proto-oncogene)
- RPL36 (ribosomal protein L36)
- PPP3CA (protein phosphatase 3 catalytic subunit alpha)
- BNIP3 (BCL2 interacting protein 3)
- SEMA3C (semaphorin 3C)
- MSN (moesin)
- FTL (ferritin light chain)
- CNRIP1 (cannabinoid receptor interacting protein 1)
- GOLGB1 (golgin B1)
- MT2A (metallothionein 2A)
- CNTN6 (contactin 6)
- SERPINE1 (serpin family E member 1)
- RPS17 (ribosomal protein S17)
- TMBIM6 (transmembrane BAX inhibitor motif containing 6)
- GPC4 (glypican 4)
- HMCN1 (hemicentin 1)
- NEDD4L (NEDD4 like E3 ubiquitin protein ligase)
- ABCA1 (ATP binding cassette subfamily A member 1)
- HADHA (hydroxyacyl-CoA dehydrogenase trifunctional multienzyme complex subunit alpha)
- LAMC1 (laminin subunit gamma 1)
- RPS19 (ribosomal protein S19)
- NALF1 (NALCN channel auxiliary factor 1)
- VPS13B (vacuolar protein sorting 13 homolog B)
- UNC5C (unc-5 netrin receptor C)
- ZNF146 (zinc finger protein 146)
- LMO7 (LIM domain 7)
- CDH8 (cadherin 8)
- ISG15 (ISG15 ubiquitin like modifier)
- NDRG1 (N-myc downstream regulated 1)
- LPP (LIM domain containing preferred translocation partner in lipoma)
- LRRFIP1 (LRR binding FLII interacting protein 1)
- ENO1 (enolase 1)
- CD55 (CD55 molecule (Cromer blood group))
- SFTPA2 (surfactant protein A2)
- PLCB4 (phospholipase C beta 4)
- RACK1 (receptor for activated C kinase 1)
- DCBLD2 (discoidin, CUB and LCCL domain containing 2)
- EEF1G (eukaryotic translation elongation factor 1 gamma)
- MAML2 (mastermind like transcriptional coactivator 2)
- NRDC (nardilysin convertase)
- BRD2 (bromodomain containing 2)
- PCDH9 (protocadherin 9)
- RO60 (Ro60, Y RNA binding protein)
- EHBP1 (EH domain binding protein 1)
- NRXN1 (neurexin 1)
- AGAP1 (ArfGAP with GTPase domain, ankyrin repeat and PH domain 1)
- HIVEP2 (HIVEP zinc finger 2)
- SMC1A (structural maintenance of chromosomes 1A)
- CLIC4 (CLIC family member 4)
- ALCAM (activated leukocyte cell adhesion molecule)
- CDC42BPB (CDC42 binding protein kinase beta)
- DNAJC8 (DnaJ heat shock protein family (Hsp40) member C8)
- RPS2 (ribosomal protein S2)
- FST (follistatin)
- ITPR2 (inositol 1,4,5-trisphosphate receptor type 2)
- HSPA8 (heat shock protein family A (Hsp70) member 8)

Decreased expression (100):
HSPA5, IMMP2L, ZNF292, TSC22D2, PEG10, ZFAND3, BACH2, PGAP1, THBS1, HDAC9, RALGAPA1, STRN3, SRP54, PABPC1, ZEB2, ROBO1, HSPD1, DYRK1A, PPP1R12A, PLPP1, FAM171B, YES1, FNDC3B, KDM3A, GNAS,
CDH10, ANKRD33B, RLF, MRPS30, RAD21, MARCHF6, SMCHD1, MKLN1, UBR5, KMT2C, CTNNA2, RPS16, PAFAH1B1, SRPK2, PHIP, SEMA3D, HNRNPA2B1, SUPT5H, FBXO11, RBM39, RHEB, ADGRL2, CDC73, RBM20, JMJD1C,
PUM1, LRPPRC, SLC5A3, MTF2, CXADR, USP25, ADAM9, UPP1, TMSB4X, RYBP, ACTN4, NRG1, CAMTA1, PPP4R1, IGF1R, PDGFC, HNRNPU, NR6A1, SETD5, PNISR, STAG2, TBL1XR1, TTC28, YWHAZ, SIPA1L3,
TRA2A, ROCK2, TPR, MAP4, ELF2, ZNF385D, DNAJC1, RAPGEF2, NOP58, HMGB1, EMP1, USP3, GNB1, ZFR, ZNF217, EVI5, PUM2, ARL13B, VGLL3, NIPBL, KMT2E, TUT4, ASXL1, DMD, PTK2
